Organism: Homo sapiens
Source: Harmonizome dataset Tahoe Therapeutics Tahoe 100M Perturbation Atlas
Set type: drug perturbation
Association: gene-drug perturbation associations by differential expression of gene following drug perturbation
Measurement: gene expression by RNA-seq

Increased expression (100):
- HSPA5 (heat shock protein family A (Hsp70) member 5)
- FTH1 (ferritin heavy chain 1)
- PLOD2 (procollagen-lysine,2-oxoglutarate 5-dioxygenase 2)
- AHNAK (AHNAK nucleoprotein)
- HSP90B1 (heat shock protein 90 beta family member 1)
- SOD2 (superoxide dismutase 2)
- MYH9 (myosin heavy chain 9)
- TRIO (trio Rho guanine nucleotide exchange factor)
- CANX (calnexin)
- UGCG (UDP-glucose ceramide glucosyltransferase)
- ZNF841 (zinc finger protein 841)
- ANXA1 (annexin A1)
- ATP13A3 (ATPase 13A3)
- BHLHE40 (basic helix-loop-helix family member e40)
- SPAG9 (sperm associated antigen 9)
- NAMPT (nicotinamide phosphoribosyltransferase)
- ELL2 (elongation factor for RNA polymerase II 2)
- SPTBN1 (spectrin beta, non-erythrocytic 1)
- YWHAZ (tyrosine 3-monooxygenase/tryptophan 5-monooxygenase activation protein zeta)
- HNRNPU (heterogeneous nuclear ribonucleoprotein U)
- TPD52 (tumor protein D52)
- NUP58 (nucleoporin 58)
- HLA-C (major histocompatibility complex, class I, C)
- HMGB2 (high mobility group box 2)
- ARFGEF2 (ARF guanine nucleotide exchange factor 2)
- JUN (Jun proto-oncogene, AP-1 transcription factor subunit)
- SMAD3 (SMAD family member 3)
- ANKRD10 (ankyrin repeat domain 10)
- RLF (RLF zinc finger)
- TXNRD1 (thioredoxin reductase 1)
- FLNB (filamin B)
- KDM3A (lysine demethylase 3A)
- HLA-E (major histocompatibility complex, class I, E)
- UBR5 (ubiquitin protein ligase E3 component n-recognin 5)
- FSTL1 (follistatin like 1)
- AFAP1 (actin filament associated protein 1)
- ZNF292 (zinc finger protein 292)
- SUCO (SUN domain containing ossification factor)
- PLEC (plectin)
- MARCHF6 (membrane associated ring-CH-type finger 6)
- PHLDB2 (pleckstrin homology like domain family B member 2)
- CAVIN1 (caveolae associated protein 1)
- CALR (calreticulin)
- NPM1 (nucleophosmin 1)
- WAC (WW domain containing adaptor with coiled-coil)
- ADM (adrenomedullin)
- B4GALT5 (beta-1,4-galactosyltransferase 5)
- TRPM7 (transient receptor potential cation channel subfamily M member 7)
- RAD21 (RAD21 cohesin complex component)
- ZFAND3 (zinc finger AN1-type containing 3)
- OGA (O-GlcNAcase)
- ANKRD33B (ankyrin repeat domain 33B)
- YWHAE (tyrosine 3-monooxygenase/tryptophan 5-monooxygenase activation protein epsilon)
- BZW1 (basic leucine zipper and W2 domains 1)
- RAD23B (RAD23 nucleotide excision repair protein B)
- COL4A2 (collagen type IV alpha 2 chain)
- UBA6 (ubiquitin like modifier activating enzyme 6)
- DPM1 (dolichyl-phosphate mannosyltransferase subunit 1, catalytic)
- DYNC1H1 (dynein cytoplasmic 1 heavy chain 1)
- USP9X (ubiquitin specific peptidase 9 X-linked)
- EIF4A2 (eukaryotic translation initiation factor 4A2)
- ECT2 (epithelial cell transforming 2)
- ANO6 (anoctamin 6)
- QKI (QKI, KH domain containing RNA binding)
- LOX (lysyl oxidase)
- PPP1R15A (protein phosphatase 1 regulatory subunit 15A)
- RBM39 (RNA binding motif protein 39)
- KRT18 (keratin 18)
- NPEPPS (aminopeptidase puromycin sensitive)
- USP3 (ubiquitin specific peptidase 3)
- TFRC (transferrin receptor)
- SLC2A3 (solute carrier family 2 member 3)
- ZFR (zinc finger RNA binding protein)
- EGLN1 (egl-9 family hypoxia inducible factor 1)
- MLF1 (myeloid leukemia factor 1)
- ERO1A (endoplasmic reticulum oxidoreductase 1 alpha)
- HIF1A (hypoxia inducible factor 1 subunit alpha)
- HNRNPA2B1 (heterogeneous nuclear ribonucleoprotein A2/B1)
- SF3B2 (splicing factor 3b subunit 2)
- PRKDC (protein kinase, DNA-activated, catalytic subunit)
- MXI1 (MAX interactor 1, dimerization protein)
- HDLBP (high density lipoprotein binding protein)
- ANXA2 (annexin A2)
- FXR1 (FMR1 autosomal homolog 1)
- GOLGA4 (golgin A4)
- IL1RAP (interleukin 1 receptor accessory protein)
- APP (amyloid beta precursor protein)
- PFKFB3 (6-phosphofructo-2-kinase/fructose-2,6-biphosphatase 3)
- FLNA (filamin A)
- ASAP1 (ArfGAP with SH3 domain, ankyrin repeat and PH domain 1)
- SLC12A8 (solute carrier family 12 member 8)
- DENND4C (DENN domain containing 4C)
- TRAM2 (translocation associated membrane protein 2)
- TAF1D (TATA-box binding protein associated factor, RNA polymerase I subunit D)
- ZMYM2 (zinc finger MYM-type containing 2)
- UBQLN1 (ubiquilin 1)
- TFG (trafficking from ER to golgi regulator)
- SPTAN1 (spectrin alpha, non-erythrocytic 1)
- NCKAP1 (NCK associated protein 1)
- FAR1 (fatty acyl-CoA reductase 1)

Decreased expression (100):
MT2A SERPINE1 NALF1 POTEF IGFBP3 FTL GAPDH TMSB10 VIM HLA-B HSP90AA1 PFN1 RPL35A RPS6 CD44 MT1X MARCKS AKAP12 ACTG1 PABPC1 F3 B2M YWHAB ZFP36L1 RPLP2
ENO1 HMGA1 KRT7 RAB7A NUCKS1 TPM1 TPI1 RPS8 LDHA ERBIN DEK S100A6 ZSWIM6 TFPI SDK1 TUBA1C CALM1 PKM FOSL1 MSN TIMP2 PHACTR1 RBMS3 DCBLD2 RPS19
SIPA1L3 RPL23 TPT1 PSMA7 VCL CENPF TUBA1B C6orf62 AXL RPLP1 S100A11 RAP1B OSMR RPL9 IFI6 RAD51B CALD1 MAP1B SEMA5A RPS13 DIAPH3 CYB5R3 EGR1 UQCRB POMP
DTNA HDAC9 CBX3 ATP5F1E RPL37 SLIT2 DDAH1 RPL12 IFI27 TPM4 CCDC80 RPS21 RPL30 PPDPF RPL11 RPL37A HMGB1 RPL7A S100A9 EIF5B SH3BGRL3 LDHB RPS3 CD59 TAGLN2

Set: Tirabrutinib (hydrochloride)_J82
Tirabrutinib (hydrochloride) perturbation in J82 cell line (Tahoe Therapeutics)
